Organism: Homo sapiens
Source: Enrichr library L1000 Kinase and GPCR Perturbations
Set type: genes differentially expressed after knockdown, knockout, mutation or overexpression of the named gene
Resource: https://clue.io/

Up-regulated or higher (300):
TUSC3, CEBPD, LCOR, SECISBP2L, ARPC1A, ZNF232, IRF2, THPO, PSMC4, CDC42EP2, PNPLA3, FOXO3, HS3ST3B1, PEX11A, CBLB, SPDEF, CEP63, HIF3A, KIR2DL4, SUV39H2, OR2B2, FBXO41, CFLAR, TSHZ2, MOGAT2,
CACNB2, C2CD2L, SPICE1, SYF2, TRAPPC6A, VPS13C, SLC4A7, CYLC1, GGTLC1, EI24, ZNF137P, KCNA1, UBXN1, RRAGC, OPN1SW, R3HCC1L, NRG1, MAGIX, SNHG14, DUSP21, HUWE1, PSMD8, MAP2, MYCBP, SHANK1,
MRS2, PCDHA9, FOS, DNAJC4, DDIT4, PTPRB, TLE3, ELAC2, MINDY2, GPER1, EN1, SLC15A1, MAP1A, CHIA, ZNF355P, BLCAP, PDZRN4, GRID2, FBXW4P1, LBX1, PTH, GML, STMN4, UBE2D1, SLC6A11,
PRR5L, ELL, TRPC5, SLC19A4P, GNAI2, ZNF816, PRR15L, CYSLTR1, KDM7A, GABRR1, ZNF274, RPL18, FXR1, CLBA1, EYA2, CDKN2A, HOXA5, RANBP17, RNPEP, NUDC, SNX13, PHTF2, PCSK2, MYOM2, DCT,
MLNR, CDKN1A, NDUFB8, HCN4, GSC2, LRRC8D, HERC6, STXBP5L, OGA, NPHP1, ARL4D, SRPK2, WSCD2, ZNF471, OR1E1, NPC1, PVR, MUC7, GABRG3, GOLGA6A, SLC35A1, IFT54, TRMT1L, HSPA9, ZBTB11,
KIF2C, SOX4, DGUOK, KIAA0753, NKX3-2, DDX5, ZIC1, RPE65, STAMBP, NUDT2, ELK1, SMIM14, RET, AP4E1, TM7SF3, PATJ, GATB, CMAHP, ACLY, BMP3, AFTPH, HLA-G, KRTAP1-3, PDE6H, DAXX,
BTN2A3P, NCOA3, PDC, CCDC92, C5AR2, ABCC5, RAB31, NDUFAF5, WHR1, DNAJC17, SAFB2, VPS28, DNAI2, TP53I11, ACTR1A, RGS7, APBB1, ATP10B, CTBS, ADRA1B, SLC25A42, FOXD3, KAZN, PEX16, SOX14,
SULT1B1, PF4V1, PCDHB17P, TULP4, OR7A10, CCS, TAF5, ABCB7, DPP8, PADI2, RAB11FIP3, WDR47, TTLL5, TAF4B, P2RX3, SPR, RXFP3, PSME1, SLC25A5, PAPOLB, SLC43A1, EAPP, RFX3, TMEM94, GRIN2D,
NKX2-8, GPR15, DDX24, HNF1B, IFNA5, RB1, CTDP1, MRPL9, SLC11A1, CLDN3, ZNF362, HYOU1, PKD2L2, RACGAP1, ULK1, BFAR, TP53BP1, ID2, NUDT18, SCIN, FAIM, ANKRD26, CETN3, DELEC1, TNKS,
ATP8A2, PHF3, MPST, FLJ21369, RNF186, MYL12B, WNT2B, KIF14, FZD1, AVP, PKD1L1-AS1, MARCHF3, NCDN, PARD6A, AKR7A2, MTRF1L, THAP9, RIMS2, YWHAQ, RPL23AP32, TTC23, MAP2K5, PITPNM1, PSMG2, HYDIN,
SLC49A3, PCDHA2, TSG101, ARHGAP26, GFRA3, TPRA1, LOC100130354, CHKA, IHH, NMBR, COPA, RTF2, SYCE1L, ADAMTS7, KIR2DS2, KIAA0087, ATP8B3, GOT1, SPATA6L, SCRT1, SF3A1, MLLT10, PLEKHG3, KIT, RUNX1T1,
ARHGEF12, PRKAG2, GALE, HOXD12, EGLN1, GLOD4, XRCC4, SCN11A, CALCRL, ANK2, KRT12, AUH, TRIM36, AFG2B, NPBWR2, SND1, SH2D2A, LOC647070, MAP1LC3B, SMAD4, PGAP3, BRAF, MRE11, THAP3, NUDT3

Down-regulated or lower (300):
ABCC9, ACSBG2, ADCYAP1R1, ADPRH, AMPD3, ANAPC13, ANKRD17, ANKS1B, ANXA7, APOM, ARMC7, ASAP2, ASCL3, ASMTL-AS1, ATF6, ATP6V0A2, AURKC, AVPR2, BANP, BCKDHB, BCL7C, CAB39, CABP2, CALU, CAST,
CATSPERZ, CD247, CDC45, CDK5R1, CEMIP2, CENPA, COPS7B, COX15, COX6C, COX8A, CRACDL, CREG1, CRH, CRHR2, CRYGC, CRYGD, CSK, CTDSP2, CYP46A1, DCAF13, DCLRE1B, DCTD, DIAPH1, DPM1, DSG3,
DUSP26, DXO, DZIP1, EBNA1BP2, ECD, EDA, EEF1E1, EGF, EIF4H, ELK3, ENTPD2, EPS8L1, EVPL, EVX1, EXOC7, EXOSC2, FAS, FASLG, FBP2, FBXO40, FBXW2, FEZ2, FLJ20712, GABRA4, GDAP1L1,
GDF11, GEMIN6, GEMIN7, GINS3, GINS4, GJA9, GJB5, GNAS, GPR157, GPR50, GRM8, GTF3A, GUCY1B2, H2AX, H4C6, HAP1, HDAC6, HEATR1, HLA-DOA, HLA-DQB2, HLA-DRB6, HMGB1, HMGN2, HNRNPD, HNRNPH1,
HP1BP3, HSPA4, ICMT, IFIT5, IFT88, IKBKB, IKZF2, IL3, INPPL1, ITGB4, JMJD6, KCNC2, KCNQ3, KDM4D, KEL, KIAA0040, KIF17, KIF20B, KIR2DL3, KLHDC4, KLHL27, KLHL28, KLHL35, KRT3, KRT36,
LAMP5, LAP3, LARP4, LATS1, LDHB, LINC01558, LLPH, LOC100131825, LOC57399, LRP1B, LRRC42, LRRC47, LY6G6D, LYRM1, MAK16, MAP3K14, MCL1, MCM3, METTL5, MFN2, MLEC, MOCS3, MPHOSPH6, MPL, MPZL1,
MRTO4, MST1, MTMR6, MUC5AC, MUL1, MYO15A, NCAPG2, NDUFS6, NFKB2, NFU1, NOC4L, NOL6, NPPB, NR2F2, NSMF, OVOL1, P2RY4, PADI4, PALS2, PARP2, PCNA, PDLIM5, PES1, PIK3R2, PITPNB,
PJA1, PLA2G2E, PLAAT1, PLK4, PMFBP1, PNMA2, POLR2D, POLR3F, PRDM11, PRDM2, PRKCA, PRLH, PRPF31, PRR14L, PRSS22, PSG4, PTPRN, PUF60, PUS1, PYROXD1, RAD51, RAD54L, RALB, RBM48, RBMS1,
RECK, RECQL, RER1, RHCG, RHO, RIC3, RPL13P5, RPL17, RPL26L1, RPL32, RPL4, RPLP0, RPLP2, RPS12, RPS15A, RPS24, RPS29, RTP4, SAA3P, SACS, SAMD14, SAMHD1, SDHC, SEC13, SF3A3,
SIM1, SIT1, SKP1, SLC18A3, SLC19A1, SLC24A1, SLC25A32, SLC5A6, SLC6A15, SLIT2, SMAP1, SMC1A, SNRNP40, SNTB2, SPACA1, SPAM1, SPOUT1, SPP2, SPRED2, SPX, SRF, SRP72, SRPRA, SRSF6, SSBP2,
STAU1, STK16, STK25, SUCLA2, SUV39H1, SYDE1, SYNCRIP, TACC1, TARDBP, TBC1D29P, TBX3, TFAM, TFIP11, THAP11, THOP1, TIMELESS, TIMM9, TINAGL1, TLE6, TMED7, TMEM109, TMEM143, TMEM184C, TMEM222, TNFAIP8,
TNFSF18, TNK2, TP53TG1, TPST1, TREH, TRIM45, TRMT13, TRMT2A, TUB, UPF3A, USE1, UTP25, UTP3, VSIG10, VSX1, WRN, WRNIP1, YBX3, ZBTB24, ZFP64, ZGPAT, ZIC4, ZNF226, ZNF35, ZW10

Gene set: GPR128 knockdown 96h PC3
